# CPC002 HA1E 6H-ketanserin tartrate hydrate-10.0

Organism: Homo sapiens
Source: Enrichr library LINCS L1000 Chem Pert
Set type: genes differentially expressed after treatment with a drug or compound
Resource: https://clue.io/

Up-regulated or higher (82):
NR4A3, ENPP1, TEAD3, PRPF18, CHAC1, HTR3A, COPS7B, CYP2W1, GAPDH, SOS2, PLCE1, APMAP, ANK1, CYCS, COPS8, ADAM17, CDH3, GMFB, POU3F2, AOX1, EXT1, HLA-DRA, ITPR1, TXNRD1, GATA3,
KCND3, IFNW1, CEND1, CXCR4, MBNL2, ZNF451, OGT, IGF1R, LAMP2, ADM, ACAA2, KLF9, ZNF407, KCNJ5, DTX2, AK2, TAPBPL, RBKS, GMDS, OAT, JMJD7, CDC14B, CXCR5, PROM1, TAFAZZIN,
CTSL, TANK, ARID4B, PRR14, UBR7, PAGR1, IFT122, MLEC, NPRL3, HSPG2, DYNLT3, CAPRIN1, L1CAM, IGHM, JAG2, CPD, WASHC3, HUS1, CRB1, COPZ1, KRT5, KLHL9, YME1L1, KAZALD1, RELB,
CCL5, EHMT1, ZNF493, ALCAM, TBC1D1, HUNK, NAXD

Down-regulated or lower (38):
- GLP2R (glucagon like peptide 2 receptor)
- BCL7A (BAF chromatin remodeling complex subunit BCL7A)
- CETN3 (centrin 3)
- RPP38 (ribonuclease P/MRP subunit p38)
- DEPDC5 (DEP domain containing 5, GATOR1 subcomplex subunit)
- ATXN2L (ataxin 2 like)
- GULP1 (GULP PTB domain containing engulfment adaptor 1)
- ABHD5 (abhydrolase domain containing 5, lysophosphatidic acid acyltransferase)
- PSMA7 (proteasome 20S subunit alpha 7)
- USP6NL (USP6 N-terminal like)
- CAPN1 (calpain 1)
- DCHS2 (dachsous cadherin-related 2)
- PLXNA1 (plexin A1)
- BABAM2 (BRISC and BRCA1 A complex member 2)
- DNAJC16 (DnaJ heat shock protein family (Hsp40) member C16)
- ADGRB1 (adhesion G protein-coupled receptor B1)
- ADCY2 (adenylate cyclase 2)
- FZD1 (frizzled class receptor 1)
- NALF2 (NALCN channel auxiliary factor 2)
- AGXT (alanine--glyoxylate aminotransferase)
- GM2A (ganglioside GM2 activator)
- DHRS2 (dehydrogenase/reductase 2)
- GABRA4 (gamma-aminobutyric acid type A receptor subunit alpha4)
- BBIP1 (BBSome interacting protein 1)
- CES2 (carboxylesterase 2)
- BCLAF1 (BCL2 associated transcription factor 1)
- DCLK1 (doublecortin like kinase 1)
- BAHD1 (bromo adjacent homology domain containing 1)
- CEP85 (centrosomal protein 85)
- HADH (hydroxyacyl-CoA dehydrogenase)
- DNAL4 (dynein axonemal light chain 4)
- ACKR4 (atypical chemokine receptor 4)
- CLDN7 (claudin 7)
- APBB2 (amyloid beta precursor protein binding family B member 2)
- CD7 (CD7 molecule)
- ATF7IP (activating transcription factor 7 interacting protein)
- ARID1A (AT-rich interaction domain 1A)
- C1orf54 (chromosome 1 open reading frame 54)
